Organism: Homo sapiens
Source: Enrichr library L1000 Kinase and GPCR Perturbations
Set type: genes differentially expressed after knockdown, knockout, mutation or overexpression of the named gene
Resource: https://clue.io/

Up-regulated or higher (300):
ERMP1 PHLDA3 TUB C3orf36 KCNA1 MAU2 TACR1 NPVF MED9 PEX6 FLJ20712 PAX3 PRKAB2 GBX1 ASCL2 TBC1D31 KCNB1 C8orf44 CCZ1B PAWR HNF4G MEGF6 ZNF79 SLC2A4 HMGN5
KIAA0894 TP73 SLC39A9 KXD1 CCDC33 TNFSF18 SH2D3C HESX1 TMLHE MTNR1A DHRS7B PREPL PLA2G5 PAQR4 ZNF112 FKBP4 CHRM2 AREG HCRT ZBTB6 TMEM106C NAT8 RGS12 SPART CRYBA2
YIPF4 TWF1 COL19A1 ZNF41 PIK3R2 PTPRB UGGT2 TRIM2 LOC729164 DBT CFAP46 BCAP29 ZNF343 GADD45GIP1 PPP1R37 SMIM8 TLN2 KIAA0040 OR3A1 MC5R LRRC3 EXOSC5 PPP6R2 TNFSF15 PRR15L
RFPL1S WDR25 PITPNM3 TECPR2 KNL1 H4C7 KCNV1 CLN8 MAML3 OR2C1 ZNF780B RPS6KA3 TTC22 RNF6 NUDT13 MAFK ACOT11 SLC7A4 OPN1SW LGI1 PIN4 POU6F2 EDA BICRA NACAD
CLUHP3 KIF24 TOX NR4A1 MRE11 AMELX ETV7 TBX10 APLNR VAV2 SEC14L5 ST7L LATS1 H2BC11 SLC27A3 RAD1 OR7A10 TOX4 TCP11 TRAF1 TAGLN PLAAT2 KATNA1 EPM2A TAB1
ZNF205-AS1 EPHA5 ZNF224 ZXDB HDHD5 GPR75 RASA2 B3GNT3 RABGGTB ZNF611 ZNF701 RLBP1 DAB1 BRAF SHH PAX1 VNN3P FOXRED2 GSC2 ISG20L2 HSPA6 RNF19B GPR176 SLC34A1 URB1
SIVA1 TBC1D8B LRRC1 LOC100131532 SLC17A5 OR3A2 LRP1B JHY LAMTOR2 MTHFSD CCR4 GLP2R GPLD1 CD1C FAM110B PDE4DIP PRICKLE3 DDO ADCY2 CACNA1C ZBED8 SPATA7 B3GALT4 LYZL6 ZNF222
SLC9A2 ZNF460 ROS1 PEX1 DOCK9 LGALS13 SLC22A8 SPATA6L FAM50B DLGAP1 CYBC1 DSTYK MLN CACNA1G SESN1 DHPS COQ8B SMNDC1 LPL MMACHC ASH1L SHANK1 TRMT44 TLE2 TREM1
PDE4C GRK4 RCVRN NRL RAPGEF4 MCPH1 C22orf46P MFAP3L OR3A3 ZNF573 MLNR BMAL1 ZMYND8 JPH3 LOC257152 TRPM1 IFNA2 GCKR VAC14 UBQLN4 HRH4 ADORA3 ZNF623 PHTF2 MAPK4
NBR2 CDKN2A-AS1 ULK4 ADAM18 TAF1B JAK1 HCG9 PAX4 RNASEH2B GPR173 NR5A1 GPR135 DUS4L ZNF362 SLC5A4 PPARG MRPL34 CACNA1D CD1A EIF3L TMEM94 SCRN3 PAPOLB KANSL3 N4BP2L2-IT2
PIEZO1 SLC49A3 ZFTRAF1 LMTK2 DRD3 MCF2 RINT1 RFX1 ZNF200 DDX17 TBC1D22B SLC38A10 PAFAH2 SCN3B SIGLEC8 UBE2B MAPKAPK5-AS1 KCND2 COMT DNAI1 COL11A2 OSBPL7 RNFT1 PPARA MRM1
BRD3OS TBR1 IKBKB NENF CDH8 GRIK3 GRIA1 OR2B6 NSUN7 CHM ZNF175 PCDHB1 DCAF7 MIP FGGY ZNF391 SERINC1 ARSA CATSPERG RAB32 RFXAP MAP3K7 EMX1 ELOA2 ACTL6B

Down-regulated or lower (300):
ABLIM3, ABTB2, ACAD10, ACKR2, ADAM19, ADAM20, ADAMTS13, ADAMTS6, ADAMTS8, ADRM1, AKAP8L, ALG12, ALG8, AMBN, AMPH, ANAPC1, ANXA2, AP1G1, ARAP2, ARCN1, ARMH3, ARRB2, ASIC3, ATOSB, ATP5MC1,
AVEN, AVL9, BCL2, BLTP2, BMERB1, BMP1, BTBD7, C12orf43, C8A, CACNG1, CAP1, CASK, CASKIN2, CCL16, CCT5, CD63, CD8B, CDC14B, CDC42EP4, CDC73, CDK13, CDK5R2, CDKN2AIP, CFAP74, CHRNA10,
CLU, CNTN2, COX16, CPNE6, CPS1, CRABP2, CRYGC, CRYGD, CSK, CSTF1, CT62, CTNNA1, CUTC, DBF4, DCAF8, DENND6B, DHFR, DMAC2, DNM3, DPH5, DPY19L1, DRICH1, DUSP2, ECE2, EFCAB6,
EFS, EHD2, ELP3, EMC6, EXOSC7, EZH2, FAM66D, FASLG, FASTKD2, FGF23, FGFR4, FKBP10, FMO1, FZR1, GABRR2, GEMIN4, GLUD1, GPATCH4, GRWD1, GTF2F2, HABP4, HADHB, HCG26, HDGF, HERC3,
HJURP, HNRNPM, HTR1D, HTR6, HUNK, HUWE1, IFNA6, IGF1R, IMMT, ISLR, ITGB3, KBTBD4, KCNA4, KCNQ3, KDM5B, KHDRBS1, KHK, KHSRP, KIAA0513, KIF1C, KIR2DL1, KIR2DL2, KLHL20, KLRD1, KPNA6,
KRT83, KSR1, LARGE1, LCE2B, LETM1, LIME1, LINC00588, LMO7, LOC646934, LOC79999, LSM14A, MAGED2, MAGEL2, MAP3K9, MAPK1IP1L, MAPK3, MBIP, MCM3, MEOX1, METTL8, MIA2, MIS12, MKRN2, MRPS30, MTNR1B,
MTOR, MYF6, NAA80, NABP2, NBAS, NECTIN1, NELFA, NFKB1, NOL10, NOL9, NOX5, NPAT, NPPB, NR3C1, NRF1, NXN, OLFML2B, OR1A1, OR1F1, OR2F1, OR52A1, PARD3, PCBP4, PCNA, PDLIM7,
PDS5A, PEF1, PEX19, PFDN1, PHACTR1, PHLDB1, PIGO, PIMREG, PITRM1, PKNOX1, PLOD1, PLSCR3, POLR1E, POU4F2, POU6F1, PPARD, PRDM4, PRKAG1, PRKAG2, PSG9, PSMD2, PTCH2, PWP1, PXDN, PYGL,
QRICH1, QSER1, RAB22A, RBM42, RBPJ, RECK, RETSAT, RGSL1, RHO, RIF1, RND1, RND3, RNF40, ROR1, RORA, RPE65, RPL12, RPL14, RPL17, RPL5, RPS14, RSU1, RTN4, RUNX2, SAA3P,
SAE1, SCAMP2, SCAMP4, SDHB, SEC61A2, SECISBP2L, SERPINA4, SGCG, SH3TC2, SHPK, SLC38A12, SLC39A1, SLC39A2, SLC9A5, SLC9A7, SMAD9, SMARCC1, SMG5, SNAPC2, SNRNP35, SNW1, SNX17, SPTBN1, SPTBN4, SRBD1,
SRP72, STARD3, STMN1, SUPT5H, SUZ12, SZRD1, TBX6, TCF12, TEAD3, TEX28, TFPI2, TIMELESS, TLCD3A, TMA16, TMEM212, TMEM238L, TMEM43, TNS1, TNS2, TPI1, TRGV5, TTC9, TTLL3, TUBA4A, TUBB6,
TUBBP5, TXN2, TXNRD1, TYW1, UBE4A, UBOX5, UFSP2, ULBP1, UQCRC1, VAMP3, VAMP7, VIM, VPS4A, WASF2, WDR82, ZBTB22, ZFP64, ZNF24, ZNF408, ZNF528, ZNF639, ZNF710, ZNF771, ZSCAN2, ZWINT

Set: MAPK14 knockdown 96h HA1E
